Organism: Homo sapiens
Source: Enrichr library Proteomics Drug Atlas 2023
Set type: proteins whose abundance changes after treatment with a compound
Resource: https://www.nature.com/articles/s41587-022-01539-0

Up-regulated or higher (144):
THSD4, DUSP4, TRAPPC6A, RBL2, PPOX, ALDH6A1, CCN2, HEXD, ELK1, KLHDC2, H6PD, STMN2, TRIM2, ZFP62, DHRS2, LAMC2, H1-0, PRSS23, RTN2, IRS2, MOSPD1, ITGB4, ZBTB38, PDCD4, IRF9,
ZNF446, CBR3, PPL, SEMA3B, TFDP2, MMP14, GAS6, AHNAK2, JARID2, ITGA1, ERBB3, BAZ2B, LRP10, LIME1, HECA, CDKN1B, SBSN, MAFF, THNSL1, COQ8A, EVPL, MSRB2, MPZL2, ITGA2, PPTC7,
OPTN, PCMTD2, PLCD1, NR1D1, DAP, ITGB5, ELF1, SERPINE2, ARSG, DKK1, ELMO3, TARS2, PRG4, BCL6, F2R, PITPNC1, TMT1A, WNT16, ACE, EPHX4, FBXL8, NUDT6, ACSM3, GRN, PBXIP1,
HSD17B8, FBXL20, SYTL1, TMEM59, ACY1, SLC27A1, CTHRC1, TCEA2, IGF1R, NR4A1, MARF1, IDUA, TM7SF2, MAGI1, MT1X, CALHM2, TMC4, ESAM, ADIRF, LMBRD1, SERINC5, SERPINE1, AZGP1, NIPSNAP3A, FGB,
CPN1, CD109, TRIB1, NR1D2, CD55, PPP1R15A, EGR1, MT1F, TIAM2, NEIL1, ITGB8, SPTB, ZNF397, CYP24A1, MT2A, DENND3, PDK2, SDHAF4, WDTC1, UNKL, SPSB3, TBC1D8, LAMB2, SPATA20, ANKRD36C,
NDRG1, PRMT2, MT1E, HMGA2, NT5E, STMN1, FN1, SLC16A6, LTBP3, DUSP6, GRB7, IQGAP2, KLHL36, YAP1, FOXO1, TMUB1, TFPI, PTPN18, MAOB

Down-regulated or lower (148):
- AAGAB (alpha and gamma adaptin binding protein)
- ABCF2 (ATP binding cassette subfamily F member 2)
- AEN (apoptosis enhancing nuclease)
- AKT1S1 (AKT1 substrate 1)
- AMD1 (adenosylmethionine decarboxylase 1)
- ANKRD52 (ankyrin repeat domain 52)
- ANLN (anillin, actin binding protein)
- ASNS (asparagine synthetase (glutamine-hydrolyzing))
- AUNIP (aurora kinase A and ninein interacting protein)
- AURKA (aurora kinase A)
- BAIAP2 (BAR/IMD domain containing adaptor protein 2)
- BUB1 (BUB1 mitotic checkpoint serine/threonine kinase)
- BUB1B (BUB1 mitotic checkpoint serine/threonine kinase B)
- CADPS2 (calcium dependent secretion activator 2)
- CALCOCO2 (calcium binding and coiled-coil domain 2)
- CCNA2 (cyclin A2)
- CCNB1 (cyclin B1)
- CCNB2 (cyclin B2)
- CCND3 (cyclin D3)
- CCNF (cyclin F)
- CCPG1 (cell cycle progression 1)
- CDC123 (cell division cycle 123)
- CDC20 (cell division cycle 20)
- CDC25B (cell division cycle 25B)
- CDC34 (cell division cycle 34, ubiquitin conjugating enzyme)
- CDC6 (cell division cycle 6)
- CDKN3 (cyclin dependent kinase inhibitor 3)
- CENPE (centromere protein E)
- CEP72 (centrosomal protein 72)
- CHAC1 (ChaC glutathione specific gamma-glutamylcyclotransferase 1)
- CHKA (choline kinase alpha)
- CHURC1 (churchill domain containing 1)
- CLSPN (claspin)
- CSDE1 (cold shock domain containing E1)
- DEPDC1B (DEP domain containing 1B)
- DEPDC7 (DEP domain containing 7)
- DLGAP5 (DLG associated protein 5)
- DNAJB5 (DnaJ heat shock protein family (Hsp40) member B5)
- DONSON (DNA replication fork stabilization factor DONSON)
- EIF1AD (eukaryotic translation initiation factor 1A domain containing)
- ENTPD7 (ectonucleoside triphosphate diphosphohydrolase 7)
- FPGS (folylpolyglutamate synthase)
- FUNDC1 (FUN14 domain containing 1)
- GABARAPL2 (GABA type A receptor associated protein like 2)
- GAS2L3 (growth arrest specific 2 like 3)
- GCH1 (GTP cyclohydrolase 1)
- GMDS (GDP-mannose 4,6-dehydratase)
- GMNN (geminin DNA replication inhibitor)
- GPT2 (glutamic--pyruvic transaminase 2)
- GRB10 (growth factor receptor bound protein 10)
- GRK3 (G protein-coupled receptor kinase 3)
- GTSE1 (G2 and S-phase expressed 1)
- HERPUD1 (homocysteine inducible ER protein with ubiquitin like domain 1)
- HMGCR (3-hydroxy-3-methylglutaryl-CoA reductase)
- HMGCS1 (3-hydroxy-3-methylglutaryl-CoA synthase 1)
- HMMR (hyaluronan mediated motility receptor)
- IFFO2 (intermediate filament family orphan 2)
- IPPK (inositol-pentakisphosphate 2-kinase)
- JUN (Jun proto-oncogene, AP-1 transcription factor subunit)
- KAZN (kazrin, periplakin interacting protein)
- KIF11 (kinesin family member 11)
- KIF18A (kinesin family member 18A)
- KIF20B (kinesin family member 20B)
- KIF2C (kinesin family member 2C)
- KLHL21 (kelch like family member 21)
- KMT5A (lysine methyltransferase 5A)
- KNL1 (kinetochore scaffold 1)
- KNSTRN (kinetochore localized astrin (SPAG5) binding protein)
- KPNA2 (karyopherin subunit alpha 2)
- LRR1 (leucine rich repeat protein 1)
- LRRC49 (leucine rich repeat containing 49)
- MAGEA12 (MAGE family member A12)
- MAP1LC3B2 (microtubule associated protein 1 light chain 3 beta 2)
- MICA (MHC class I polypeptide-related sequence A)
- MID1IP1 (MID1 interacting protein 1)
- MKLN1 (muskelin 1)
- MLF2 (myeloid leukemia factor 2)
- MMADHC (metabolism of cobalamin associated D)
- MTMR4 (myotubularin related protein 4)
- NAT9 (N-acetyltransferase 9)
- NES (nestin)
- NET1 (neuroepithelial cell transforming 1)
- NOCT (nocturnin)
- ODC1 (ornithine decarboxylase 1)
- OSGIN2 (oxidative stress induced growth inhibitor family member 2)
- PABPC1 (poly(A) binding protein cytoplasmic 1)
- PHLDB3 (pleckstrin homology like domain family B member 3)
- PLK1 (polo like kinase 1)
- PPP1R15B (protein phosphatase 1 regulatory subunit 15B)
- PRELID1 (PRELI domain containing 1)
- PRELID3B (PRELI domain containing 3B)
- PRR11 (proline rich 11)
- PSAT1 (phosphoserine aminotransferase 1)
- PSRC1 (proline and serine rich coiled-coil 1)
- PTTG1 (PTTG1 regulator of sister chromatid separation, securin)
- RAB18 (RAB18, member RAS oncogene family)
- RAD54B (RAD54 homolog B)
- RBIS (ribosomal biogenesis factor)
- RCAN1 (regulator of calcineurin 1)
- RELT (RELT TNF receptor)
- RETREG1 (reticulophagy regulator 1)
- RFK (riboflavin kinase)
- RND3 (Rho family GTPase 3)
- RRM2 (ribonucleotide reductase regulatory subunit M2)
- SACK1D (scaffolding CK1 anchoring protein D)
- SAPCD2 (suppressor APC domain containing 2)
- SASS6 (SAS-6 centriolar assembly protein)
- SCD (stearoyl-CoA desaturase)
- SEMA6B (semaphorin 6B)
- SEMA7A (semaphorin 7A (JohnMiltonHagen blood group))
- SESN1 (sestrin 1)
- SESN2 (sestrin 2)
- SGO2 (shugoshin 2)
- SHCBP1 (SHC binding and spindle associated 1)
- SLC1A3 (solute carrier family 1 member 3)
- SLC1A4 (solute carrier family 1 member 4)
- SLC1A5 (solute carrier family 1 member 5)
- SLC3A2 (solute carrier family 3 member 2)
- SLC6A9 (solute carrier family 6 member 9)
- SLC7A11 (solute carrier family 7 member 11)
- SLC7A5 (solute carrier family 7 member 5)
- SMTN (smoothelin)
- SPAG5 (sperm associated antigen 5)
- SPDL1 (spindle apparatus coiled-coil protein 1)
- SQSTM1 (sequestosome 1)
- STC2 (stanniocalcin 2)
- SUV39H1 (SUV39H1 histone lysine methyltransferase)
- SYTL3 (synaptotagmin like 3)
- TIMM17A (translocase of inner mitochondrial membrane 17A)
- TOP2A (DNA topoisomerase II alpha)
- TOR1AIP2 (torsin 1A interacting protein 2)
- TRIB3 (tribbles pseudokinase 3)
- TRIM62 (tripartite motif containing 62)
- TTK (TTK protein kinase)
- TTLL4 (tubulin tyrosine ligase like 4)
- TTPA (alpha tocopherol transfer protein)
- TUBE1 (tubulin epsilon 1)
- TYMS (thymidylate synthetase)
- UBE2S (ubiquitin conjugating enzyme E2 S)
- UCK2 (uridine-cytidine kinase 2)
- USH2A (usherin)
- VDR (vitamin D receptor)
- ZCCHC2 (zinc finger CCHC-type containing 2)
- ZMYND19 (zinc finger MYND-type containing 19)
- ZNF277 (zinc finger protein 277)
- ZNF593 (zinc finger protein 593)
- ZRANB1 (zinc finger RANBP2-type containing 1)
- ZUP1 (zinc finger containing ubiquitin peptidase 1)

Gene set: CH5132799
